# Drc Embryonic stem cells Knockout GSE55338

Organism: Mus musculus
Source: Enrichr library RNA-Seq Disease Gene and Drug Signatures from GEO
Set type: genes differentially expressed between conditions of a GEO RNA-seq study
Resource: http://www.ncbi.nlm.nih.gov/geo/

Up-regulated or higher (498):
Aars1, Acin1, Acly, Aco2, Acsf2, Actb, Actg1, Actn4, Adam19, Adam23, Add1, Aebp2, Afdn, Aff1, Aff4, Ago1, Ago2, Agrn, Ahnak, Ak4, Akap12, Aldh2, Alpl, Ankhd1, Ankrd11,
Ankrd52, Anln, Anp32b, Ap2b1, Ap2m1, Ap3b1, Apc, Aplp2, Aqp3, Arhgap1, Arhgef12, Arhgef18, Arid1a, Arid1b, Arih2, Arrdc3, Ash1l, Atp2a2, Atp5f1b, Atrx, Atxn10, Atxn2l, Baz1a, Baz1b, Baz2b,
Bbx, Bcam, Bcat1, Bclaf1, Bcor, Bicral, Birc6, Bod1l, Bptf, Brca1, Brd2, Brpf3, Brwd1, Calcoco2, Cald1, Calm1, Calm2, Calr, Calu, Cand1, Canx, Capns1, Caprin1, Cat, Cbx5,
Cc2d1a, Ccdc43, Ccnd1, Ccnd2, Cct3, Cd24a, Cd81, Cdc5l, Cenpf, Cep55, Chd3, Chd4, Chd8, Cic, Ckb, Clock, Cltc, Cnot6, Cobl, Col18a1, Crebbp, Cs, Csde1, Cth, Ctnnal1,
Ctnnd1, Ctsa, Cul7, Cyfip1, Tmem131l, Dag1, Dazap2, Dcaf8, Ddb1, Ddx3x, Ddx5, Dennd1b, Dhx9, Diaph1, Dlc1, Dnajb6, Dnajc13, Dnajc21, Dnajc7, Dnmt1, Dock5, Dock6, Dock9, Dot1l, Dppa5a,
Dpysl3, Drosha, Dsp, Dst, Dync1h1, Eef1a1, Ehd1, Ehmt2, Eif2s2, Eif3a, Eif3c, Eif4a-ps4, Eif4g1, Enah, Ep400, Epas1, Epb41l2, Eprs1, Erbb3, Etl4, Eya3, Ezh2, Ezr, Fam120a, Fam91a1,
Fat1, Fem1b, Fgf4, Fkbp9, Flna, Flnb, Fn1, Fnbp1, Fndc3a, Fndc3b, Fryl, Fstl1, Fus, Ganab, Gars1, Gatad2b, Gdi2, Gfpt2, Gigyf1, Gm13237, Gm17131, Gm17132, Gm28661, Gm29216, Gm42927,
Gm5641, Golga4, Gon4l, Gpc4, Gpx1, Gramd1b, Gstm1, Gsto1, Gtf2i, Hcfc1, Hdac1, Hdlbp, Hectd1, Helz, Hipk3, Hk2, Hmgb2, Hnrnpa2b1, Hnrnph1, Hnrnpk, Hnrnpu, Hnrnpul1, Hnrnpul2, Hp1bp3, Hs6st1,
Hsp90aa1, Hsp90ab1, Hsp90b1, Hspa5, Hspa9, Hspd1, Hspg2, Hsph1, Htra1, Huwe1, Hyou1, Iars1, Idh2, Ifitm1, Il6st, Immt, Ipo7, Ipo9, Iqgap1, Irak3, Irf2bpl, Itga5, Itga6, Itgav, Itgb1,
Jam2, Jarid2, Jund, Jup, Kank2, Kat2b, Kat6a, Kdm3a, Kif1b, Kif23, Kif5b, Kirrel1, Klf2, Kmt2a, Kmt2b, Kmt2c, Kmt2d, Knop1, Krt17, L1td1, Lama5, Lamc1, Lamc2, Lamp1, Lamp2,
Ldlr, Lefty1, Lgmn, Lima1, Lmnb1, Lrp6, Lrpap1, Ly75, Macf1, Maged1, Map1b, Map4, Marcksl1, Mast2, Mat2a, Mcm7, Mdh2, Mdm4, Mdn1, Mef2d, Mfge8, Mga, Mink1, Mki67, Mlec,
Mllt6, Mme, Morf4l1, Mov10, Msln, mt-Co1, mt-Co3, mt-Cytb, mt-Nd1, mt-Nd2, mt-Nd4, mt-Nd5, Mt1, Mt2, Mta3, Mtr, Myh9, Mylpf, Myo10, Nanog, Nav1, Nav2, Ncoa2, Ncoa3, Ncor1,
Nedd4, Neo1, Nf2, Nid1, Ninl, Nisch, Nomo1, Npepps, Npm1, Nrdc, Nsd1, Nsf, Nucks1, Nucleolin, Numa1, Nup205, Pacs1, Parva, Pcbp1, Pcnt, Pdgfc, Pdia3, Pdia4, Pecam1, Peg3,
Pgd, Phf3, Phip, Pign, Pkd1, Plagl1, Plekhh1, Plekhm1, Plxnb2, Pnp, Podxl, Polr1a, Polr2a, Pou5f1, Prdx1, Prep, Prpf8, Prr14l, Prrc2a, Prrc2b, Prrc2c, Prss35, Prune1, Prx, Psap,
Psip1, Ptgfrn, Ptk7, Ptma, Ptpn14, Ptprf, Ptprk, Pvr, Pygb, R3hdm2, Rab11fip5, Rad21, Rad23b, Rai14, Ralbp1, Ranbp2, Rbm25, Rbm3, Rbms2, Rbpms2, Rest, Rif1, Rnf213, Rpl10a-ps1, Rpl13,
Rpl19, Rps4l, Rps6, Rrbp1, Rreb1, Rrm1, S100a11, Sall1, Sbf1, Sbno1, Sdc4, Sec14l1, Sema4b, Sema5a, Serbp1, Setd2, Setx, Sf3b1, Sfpq, Sfrp1, Sgo2a, Sh3d19, Sh3pxd2a, Sik1, Sipa1l1,
Sipa1l3, Slc12a7, Slc25a20, Slc25a5, Slc2a3, Slc6a6, Smarca4, Smarca5, Smarcc1, Smc3, Smg1, Smg7, Snrnp200, Snrnp70, Son, Sorl1, Sparc, Spen, Spp1, Sptan1, Sptbn1, Srcap, Srrm2, Ss18, Ssrp1,
St13, St14, Stk38, Sulf2, Supt16, Supt5, Supt6, Syne2, Tanc1, Tapbp, Tax1bp1, Tcf7l1, Tcof1, Tenm4, Tet1, Tfcp2l1, Tfrc, Tjp1, Tln1, Tmem72, Tnks, Tnpo1, Tnrc18, Tnrc6a, Tnrc6b,
Tnrc6c, Tns3, Top2a, Tpm3, Tpr, Tpt1, Trim24, Trip12, Tsc22d1, Ttn, Tubb2a, Tubb2b, Tubb4b, Twf1, Txnip, Ubap2l, Ubb, Ubc, Ubr4, Ubr5, Uggt1, Ulk1, Usp24, Usp34, Usp48,
Usp7, Usp9x, Utrn, Vcp, Vdac1, Vim, Vps13d, Wdfy3, Wdr1, Wnk1, Ybx1, Zbtb38, Zc3hav1, Zfhx3, Zfp217, Zfp704, Zfp91, Zfyve26, Zfp148, Zfp462, Zfp568, Znfx1, Zwint

Down-regulated or lower (497):
Mcm6, Gm4332, Pycr2, Uqcr11, Rpl10a, Timm23, Ddx54, Rps9, Aqr, Ccdc107, Flnc, Tomm20, Zmiz2, Slc25a4, Mapk1ip1l, Oaz1, Hspb1, Kdm1a, Traf7, Rpl31, Rpl35, Ndufa7, Pgk1, HIST1H2AP, Zscan10,
Wdr77, Rps14, Dstn, Rarg, Dlgap4, Abcf1, Nol9, Senp3, GM11518, Eno1b, Slc38a4, Snrpc, Bzw2, Txnrd1, Rpl15, Rps26, H3f3a, Pfkl, Rrm2, Rbbp4, Ube2l3, Hmgn1, Rps18, Eef1d, Mcm4,
Igfbp2, Ahcy, Ppp1ca, Tuba1c, Dut, Uba52rt, Fabp3, Mrps24, Ppp1cc, Cyc1, Hmga1b, Atp5mc3, C1qbp, Snrpn, Lbr, Mlf2, Elob, Slc3a2, Ass1, Rpl11, Pebp1, Ucp2, Enc1, Dctpp1, Uba2,
Rps28, Got2, Mars1, Rpl41, Rpl14, Eno1, Tnpo3, Prmt7, Hmga1, Cldn6, Phb2, Spry2, Slc25a3, mt-Atp6, Rps8, Calm3, Btf3, Cdt1, Pald1, Uqcrc1, Srsf2, Aprt, Cdc34, Atp1a3, H2ac10,
Ranbp1, Acot1, Rps5, Rpl37a, Ptp4a3, Ubr7, Rpl31-ps8, Rpl27a, Upp1, Atox1, Carm1, Lasp1, Ahcyl, Rpl27-ps3, Rpl13a, Bop1, Cct2, Acat2, Rpl37rt, Gcsh, Ak2, Nop10, Ccnf, Gldc, Eif3d,
Rpl18a, Ywhae, Ybx3, Usp10, Rbpms, Rnf126, Rps24, Tagln, Nphs1, Exosc5, Plk1, Chchd10, H1f10, Bst2, Gatad2a, Uqcrq, Ccne1, Gm15427, Ptges3, Asns, Eif6, Ppia, Cenpa, Phb1, Phlda2,
Ap3s2, Rplp1, Cdca7, Rpl36a, Rps13, Dnmt3b, Rpl32, Traf4, Ndufv2, Glrx3, Fth1, Pim2, Rpl35a, Mif, Phc1, Vars1, Rnps1, Cnbp, Rpl36, Ddx21, Tecr, mt-Co2, Ahdc1, Snrpd2, Noct,
mt-Nd3, Mta1, Rps20, Fau, Cripto, Gpi1, Snu13, Hint1, Rpl10-ps3, Lars2, Wdtc1, Lin28a, Rps3a1, Nsun2, Rps13-ps1, Dhcr24, Mrpl12, Fpgs, Impdh2, Hnrnpa1, Tead2, Arpc4, Prdx6, Nutf2-ps1, Tuba1b,
Eif1ax, Gtse1, Polr2e, Aldoa, Snrpb, Rlim, H2az1, Eif2s3x, Rps11, Rplp2, U2af2, Utf1, Rpl24, Adh5, Phgdh, Rps27l, Uqcr10, Tbl3, Ipo5, Peg10, Eif3b, Gm7536, Cad, Etv4, Mrpl4,
Nip7, Atp5mc1, Cfl1, Urb2, Pabpc4, Ddx39a, Heatr1, Nup188, Rps7, Fscn1, Mcm5, Bltp2, Paics, Rtraf, Gab1, Map2k2, mt-Atp8, Ube2i, Serf2, Rps4x, Wdr36, Rfc5, Rpl28, Rps27a, Nt5dc2,
Fkbp5, Scd1, Zfp664, Ddx49, Odc1, Tdh, Tomm5, Tmbim6, Tcf7, Rps3, Eif4ebp1, Xpo6, Gm7367, Psrc1, Atp5f1d, Slc7a5, Sec61a1, Espl1, Ly6e, Thop1, Cnn2, Taf10, Arf1, Eef2, Polr2l,
Spry4, Mapkapk3, Pgam1-ps2, Hnrnpl, Rps15, Rpl30, Banf1, Fblim1, Epop, Eif5a, Pla2g1b, Csnk1g2, Rpa1, Slc7a7, Trim28, Ssbp4, Ppan, Prelid1, Eif1, Yif1b, Siva1, Tcp1, Efs, Pin1, Rpl7a,
Tomm6, Eif3i, Cox7a2, Rpl18, Dnmt3l, Glud1, Zmat3, Ptprs, Upf1, Uhrf1, Ddit4, Sf3a1, Tomm40, Pfas, Rps7-ps3, Sgk1, Rpl3, Rps6-ps4, Hspe1, Atp5po, Hnrnpab, Psme3, Cdc20, Scd2, Pcbp2,
Cox4i1, Trim27, Pisd, Rbm38, Mtch2, Gemin5, Eef1g, Trh, Ube2s, Rps21, Lss, Rpl9, Anxa6, Rpl37, Gm15500, Ddx18, Pim3, Rpl6, Slc2a1, Map1s, Dusp9, Fkbp1a, Dhcr7, Pgam1, Mrpl28,
Pold2, Rangap1, Rps19, Ubald2, Ube2c, Adgrl1, Ube2v1, Gja1, Zic3, Rps12-ps3, Lamtor1, Rpl7l1, Smarcd1, Ptbp1, Qars1, Tubb6, Gm10275, Ctbp2, Gpx4, Mybl2, Srebf2, Nadk, Rps27, Snd1, Ltbp4,
Pold1, Pabpc1, Get3, Vdac2, Psmb4, Rpl8, Tkt, Eef1b2, Pkm, Nolc1, Gm6311, Psat1, Rpl39, Copz1, Nol6, Gcat, Rpsa, Wdr18, Rnf187, Bax, Pom121, Srm, Dynlt1b, Ndufa11, Gm10709,
Zfp106, Nme2, Gspt1, Mrpl42, Ftl1, Pfn1, Sdhd, Rpl22, G3bp1, Ubap2, Utp4, Maz, Rplp0, Slc25a39, Insig1, Ldha, Ccnb1, Mcm2, Mcm3ap, Clns1a, Cbx7, Sfxn1, Txn2, Adsl, Crip2,
Ruvbl2, Nkain1, Rpl4, Ube2d3, Eif3f, Eif3k, Grb10, Rps29, Rpl38, Uck2, Kars1, Raly, Rack1, Rrp9, Rps15a, Atp6-ps, Slc16a1, Hspa8, Rps16, Ppa1, Gapdh, Hat1, Rpl15-ps3, Isyna1, Rps16-ps2,
Ung, Dcakd, Eif4ebp2, Cmah, Erdr1x, Uba52, Etv5, Psmd11, Nopchap1, Akr1b1, Rbck1, Hdgf, Nhp2, Cdk2ap1, Rpl17, Gnpat, Cdv3, Shmt1, Noc2l, Gart, Psmb3, Rpl7, Pmm1, Mrpl15,
Ubqln4, Psmb6, Ran, Gm9794, Ptp4a2, Rps2, Mkrn1, GM15662, Wars1, Notch3, Ssr2, Tubb5, Mest, Pim1, Fdps, Rps25, Amd1, Hnrnpf, Cox7a2l, E2f4, Rps10, Spint2, Cct4

Study: GSE55338
